Organism: Homo sapiens
Source: Enrichr library LINCS L1000 Chem Pert
Set type: genes differentially expressed after treatment with a drug or compound
Resource: https://clue.io/

Up-regulated or higher (77):
ABHD6, ADAMTS7, ADH6, ADH7, AKR1B1, AMACR, AMDHD2, AP2S1, APEH, APOE, ARHGAP28, ARHGAP33, ARHGAP35, ARHGEF3, ARSD, ASGR2, ATF1, ATP6V1E1, BAIAP2, BHLHE40, C11orf71, CARMIL1, CASP6, CCDC59, CCL18,
CCL25, CCR9, CDC27, CENPS, CHI3L1, CLDN7, CORO1A, CPNE1, CR2, CTNNA1, CYP3A43, DGCR11, DPM2, DSG2, DTX2, ECD, EMC7, EN1, FAM149B1, FBXL12, FMO2, FOXC2, GRB10, GRK4, H2BC4,
HDC, HEXA, HNF4G, HNRNPAB, HNRNPH3, HOMER2, HSD17B11, IFNA2, IFNW1, IPO9, JPT2, LRRC15, MNAT1, NOS3, NPC1, PHKB, PIGH, PRCP, PRELP, PTPRF, RAD50, SLC25A16, SLC27A3, SMNDC1, TAF1A,
UBE2C, UBQLN2

Down-regulated or lower (26):
ADCY9 CAPRIN1 CLEC1B COLGALT2 COX7C CUL9 DHRS2 DICER1 DKC1 DTNA EML3 FKBP1A HAVCR1 HOXD11 HSPH1 IFNA14 IFT81 KLHL22 KNG1 KRT31 LIMK1 MELK PHC1 PRR16 RETREG2
ZNF83

Set: CPD003 PC3 6H-azacytidine-5-10.0
